# Tofacitinib_NCI-H2122

Organism: Homo sapiens
Source: Harmonizome dataset Tahoe Therapeutics Tahoe 100M Perturbation Atlas
Set type: drug perturbation
Association: gene-drug perturbation associations by differential expression of gene following drug perturbation
Measurement: gene expression by RNA-seq

Tofacitinib perturbation in NCI-H2122 cell line (Tahoe Therapeutics)

Increased expression (100):
IMMP2L HSP90B1 TRIO IGF2 FN1 MYO1E CALU PLOD2 VIM ESYT2 ZBTB20 NAV2 HSP90AA1 SERPINE1 FLNB ATXN1 NSMCE2 EXT1 EHBP1 CENPF FNDC3B GOLGA4 SBF2 AK1 MT2A
JAK1 NDRG1 DSPP HSP90AB1 PRELID2 HIVEP2 ANKRD11 ZMYM2 RBPJ MBNL2 MYOF ZCCHC7 OGA MAP4 MBNL1 ITGB1 TBC1D5 PABPC1 NPM1 COG5 SEC31A AGO3 RPS19 MDGA2 MYH9
HELZ METTL15 GPC6 PRKCA ENO1 GBE1 CEP95 LUC7L2 ERRFI1 ASPH ITGA6 PCM1 RNF19A MORF4L2 TAF15 SPATS2L RAD51B FOXJ3 TPT1 APP KDM7A CEMIP2 RTN4 UTRN BTBD9
TAS2R14 MSI2 ERC1 HNRNPU KIF13A RNF24 EIF4G3 TM4SF1 THOC2 UBE3C LRMDA ATP11B RPS12 BNIP3 MAGI2 ZKSCAN1 IFRD1 SLC25A36 RAB7A RPS3 PPFIA1 SERPINE2 PAN3 KDM5A NKTR

Decreased expression (100):
LMO7 ATOSA ITGA2 ERO1A GRB10 BACE2 ATP2C2 KATNBL1 MUC16 SVIL GULP1 RBM47 HMGA2 LAMB3 TXNRD1 MCL1 SLC7A2 SAMD4A CSNK1A1 PDE8A ABHD17C P4HA1 CLIP1 CEMIP PMAIP1
SYNE2 GPCPD1 SEMA3C HERC4 PPP2R2C SQSTM1 MAML3 TXNIP MMAB SLC12A6 SOS1 ERBIN FTL LGALS3 ASH1L MGAT5 RB1CC1 ANKRD36C DUSP16 EFNA5 EGR1 SMG7 USP3 CLDN7 FAM13A
ABI1 OSMR SRGAP1 CAPN2 UBE2H RALA DTNA PARD3 RAI14 TNPO1 F3 ABCC3 ZSWIM6 FOXO1 SLC38A1 AHNAK2 TULP4 MTUS1 LIMCH1 AGAP1 COL6A3 NR3C1 RAB1A RNF213 UBAP1
DSCAM ANXA2 ZFAND3 SEMA3A SPATA13 INPP4B JMJD1C SNX9 SAMD12 REPS1 EEPD1 HIPK2 CDC42BPA BCL2L1 DDX60 PAFAH1B1 PHLDA1 CUX1 TNRC18 MINDY2 KRT17 LAMC1 AGFG1 TAOK1 ABCG1
